CPC006 HT29 6H-manumycin a-9.08
Homo sapiens, Enrichr library LINCS L1000 Chem Pert

Set type: genes differentially expressed after treatment with a drug or compound
Resource: https://clue.io/

Up-regulated or higher (41):
PKP3 B3GALT1 CLN3 EPS8L1 POLD4 H2AC11 MYO1F CD81 CAPZA2 AZGP1P1 ANKRD12 IL21R ABCA1 HSPH1 ALDH18A1 MBNL1 LOXL1 CDC40 CASKIN2 SH3BP5 PTK2B BAG4 EP300 HLF SYNGR3
MELK NUP214 BLTP1 HOMER2 ITGA5 HEBP1 ANKRA2 ALDOB ITGA6 PHGDH ABAT C11ORF48 BNC2 C6orf62 CAPG ERGIC3

Down-regulated or lower (19):
- ACOX1 (acyl-CoA oxidase 1)
- ANAPC5 (anaphase promoting complex subunit 5)
- CCDC33 (coiled-coil domain containing 33)
- CCDC40 (coiled-coil domain 40 molecular ruler complex subunit)
- COPB2 (coat protein complex I subunit beta 2)
- CRYZ (crystallin zeta)
- CTTN (cortactin)
- DCP1A (decapping mRNA 1A)
- DCPS (decapping enzyme, scavenger)
- DYRK2 (dual specificity tyrosine phosphorylation regulated kinase 2)
- EBP (EBP cholestenol delta-isomerase)
- EPOR (erythropoietin receptor)
- HBS1L (HBS1 like translational GTPase)
- HESX1 (HESX homeobox 1)
- ZNF783 (zinc finger protein 783)
- ZNF79 (zinc finger protein 79)
- ZNHIT2 (zinc finger HIT-type containing 2)
- ZNHIT3 (zinc finger HIT-type containing 3)
- ZNHIT6 (zinc finger HIT-type containing 6)
